# LJP007 HCC515 24H-dasatinib-1.11

Organism: Homo sapiens
Source: Enrichr library LINCS L1000 Chem Pert
Set type: genes differentially expressed after treatment with a drug or compound
Resource: https://clue.io/

Up-regulated or higher (56):
DNAJC12, NRCAM, ANKRD6, IKBKE, PEG3, MAN1A1, PAM, BEX1, TKT, TM7SF2, DLK1, COX7C, DDR2, GPX2, XBP1, METRN, NPIPB3, LOC100272216, CP, SPINK1, CFB, RPL31, FN1, TF, PCP4,
ATP9A, CEBPD, PLAAT4, SPRED2, GUSBP3, IDS, CARMIL1, BEX4, CA12, NNMT, FGB, ZNF91, BAD, ATP6V0E1, FGA, DDC, DACH1, IGFBP2, ADD3, LCN2, F13A1, PROM1, SOD2, AGT, RARRES1,
ATM, CFI, PBXIP1, SEL1L3, STC2, GOLGA8A

Down-regulated or lower (33):
ANXA3, CCL2, CCND1, CD9, CENPU, CHIC2, COL4A2, CTNND1, DEGS1, DIPK1A, DNMBP, DTL, EBNA1BP2, EFEMP1, EGR2, EPHA3, ETS2, FBXL12, FOSL1, GAL, GPRC5A, HK1, KLF4, MALL, NFIB,
NMU, PHB2, PKP1, PNP, PRKCH, TFAP2B, TM4SF1, TPM1
